Organism: Homo sapiens
Source: Harmonizome dataset Tahoe Therapeutics Tahoe 100M Perturbation Atlas
Set type: drug perturbation
Association: gene-drug perturbation associations by differential expression of gene following drug perturbation
Measurement: gene expression by RNA-seq

Increased expression (100):
- RPL19 (ribosomal protein L19)
- CLTC (clathrin heavy chain)
- GAPDH (glyceraldehyde-3-phosphate dehydrogenase)
- ALCAM (activated leukocyte cell adhesion molecule)
- RPS3 (ribosomal protein S3)
- ANKRD12 (ankyrin repeat domain 12)
- HSP90AB1 (heat shock protein 90 alpha family class B member 1)
- VMP1 (vacuole membrane protein 1)
- SET (SET nuclear proto-oncogene)
- LOC102724023 (glutamine amidotransferase class 1 domain containing 3B)
- DYNLRB1 (dynein light chain roadblock-type 1)
- MT2A (metallothionein 2A)
- PABPC1 (poly(A) binding protein cytoplasmic 1)
- DUSP16 (dual specificity phosphatase 16)
- FNDC3A (fibronectin type III domain containing 3A)
- ITGA2 (integrin subunit alpha 2)
- PRRC2C (proline rich coiled-coil 2C)
- DSPP (dentin sialophosphoprotein)
- RPL23 (ribosomal protein L23)
- RAB22A (RAB22A, member RAS oncogene family)
- RNF19A (ring finger protein 19A, RBR E3 ubiquitin protein ligase)
- TENM2 (teneurin transmembrane protein 2)
- HSP90AA1 (heat shock protein 90 alpha family class A member 1)
- SLC38A1 (solute carrier family 38 member 1)
- ENAH (ENAH actin regulator)
- ZNF292 (zinc finger protein 292)
- UNC13B (unc-13 homolog B)
- PAWR (pro-apoptotic WT1 regulator)
- RPS6KA3 (ribosomal protein S6 kinase A3)
- PTPRK (protein tyrosine phosphatase receptor type K)
- BCAS3 (BCAS3 microtubule associated cell migration factor)
- ATP2B1 (ATPase plasma membrane Ca2+ transporting 1)
- LIMCH1 (LIM and calponin homology domains 1)
- CSNK1A1 (casein kinase 1 alpha 1)
- NFKB1 (nuclear factor kappa B subunit 1)
- VAV3 (vav guanine nucleotide exchange factor 3)
- CREB5 (cAMP responsive element binding protein 5)
- EEF2 (eukaryotic translation elongation factor 2)
- KTN1 (kinectin 1)
- NRIP1 (nuclear receptor interacting protein 1)
- SLC7A2 (solute carrier family 7 member 2)
- NFKBIA (NFKB inhibitor alpha)
- CCNI (cyclin I)
- B2M (beta-2-microglobulin)
- ENO1 (enolase 1)
- AKAP9 (A-kinase anchoring protein 9)
- P4HA1 (prolyl 4-hydroxylase subunit alpha 1)
- S100P (S100 calcium binding protein P)
- MBNL2 (muscleblind like splicing regulator 2)
- RPL18 (ribosomal protein L18)
- SON (SON DNA and RNA binding protein)
- NTN4 (netrin 4)
- RPS2 (ribosomal protein S2)
- BPTF (bromodomain PHD finger transcription factor)
- NIPBL (NIPBL cohesin loading factor)
- PNN (pinin, desmosome associated protein)
- RPL12 (ribosomal protein L12)
- PHLDB2 (pleckstrin homology like domain family B member 2)
- HIVEP2 (HIVEP zinc finger 2)
- EXT1 (exostosin glycosyltransferase 1)
- KLHL24 (kelch like family member 24)
- NEDD4L (NEDD4 like E3 ubiquitin protein ligase)
- YWHAZ (tyrosine 3-monooxygenase/tryptophan 5-monooxygenase activation protein zeta)
- MARCHF7 (membrane associated ring-CH-type finger 7)
- JAK1 (Janus kinase 1)
- SGMS1 (sphingomyelin synthase 1)
- RPL7 (ribosomal protein L7)
- SPTAN1 (spectrin alpha, non-erythrocytic 1)
- ABTB2 (ankyrin repeat and BTB domain containing 2)
- RAI1 (retinoic acid induced 1)
- RICTOR (RPTOR independent companion of MTOR complex 2)
- SEMA3C (semaphorin 3C)
- PLK2 (polo like kinase 2)
- COXFA4 (cytochrome c oxidase associated subunit FA4)
- GOLGA4 (golgin A4)
- NUCKS1 (nuclear casein kinase and cyclin dependent kinase substrate 1)
- PCBP2 (poly(rC) binding protein 2)
- DTNA (dystrobrevin alpha)
- YAP1 (Yes1 associated transcriptional regulator)
- ZBTB43 (zinc finger and BTB domain containing 43)
- RB1CC1 (RB1 inducible coiled-coil 1)
- POTEF (POTE ankyrin domain family member F)
- LDHA (lactate dehydrogenase A)
- FHIP1A (FHF complex subunit HOOK interacting protein 1A)
- MTPN (myotrophin)
- MED13L (mediator complex subunit 13L)
- ADARB1 (adenosine deaminase RNA specific B1)
- UBC (ubiquitin C)
- SERPINA3 (serpin family A member 3)
- TPD52 (tumor protein D52)
- N4BP2L2 (NEDD4 binding protein 2 like 2)
- NRP1 (neuropilin 1)
- TPM3 (tropomyosin 3)
- EIF1 (eukaryotic translation initiation factor 1)
- MYO1B (myosin IB)
- TXNRD1 (thioredoxin reductase 1)
- ABHD17C (abhydrolase domain containing 17C, depalmitoylase)
- PPP1R12A (protein phosphatase 1 regulatory subunit 12A)
- RAB6A (RAB6A, member RAS oncogene family)
- FBXL20 (F-box and leucine rich repeat protein 20)

Decreased expression (100):
ZMYND8, PTMA, CDK12, ACSS2, SCD, ACACA, CEP250, YWHAB, HSPA5, LASP1, RPL35A, TBL1XR1, FDPS, MLLT6, ASPH, RARRES1, HMGCS1, THSD4, RPS24, CCND1, SHANK2, TPT1, TMSB4X, MCL1, NCOA3,
HNRNPA2B1, DENND1A, EGR1, TRPC4AP, LARGE1, STAU1, PITPNC1, HMGB1, INTS6, GNB1, LMNA, PKM, RPL27A, RPLP1, ABCC3, RERE, TPM4, IFIT2, DHRSX, CEACAM6, TNS3, EEF1D, RBM47, FARP1, KRT18,
EGLN3, IL1RAPL2, KDM3A, ITGA3, PARP14, FADS2, RPL38, KPNB1, IER3, FASN, ACTN4, PRRC2B, F11R, RPS13, AGR2, FDFT1, MYL12A, RNF213, SNX14, CCT8, CDH15, VCL, AKAP12, PPP6R3, APOLD1,
HLA-C, GRB10, TMSB10, VIM, ADIPOR2, SRCIN1, TFRC, POLD3, TENM4, PBX1, STXBP1, IRF2BP2, RPS16, CSGALNACT1, HSD17B12, POLR2A, NT5C2, GMDS, PARD3, ZNF652, RRM2, ARID4B, GNAS, SMC4, CUEDC1

Set: 9-ING-41_BT-474
9-ING-41 perturbation in BT-474 cell line (Tahoe Therapeutics)
